Gene list: BRD-K18726304_-666_A375_6.0_h_10.0_um
Species: Homo sapiens
Database: Harmonizome dataset LINCS L1000 CMAP Signatures of Differentially Expressed Genes for Small Molecules
Set type: small molecule perturbation
Association: gene-small molecule associations by differential expression of gene following small molecule perturbation
Measurement: gene expression by L1000 assay

Increased expression (47):
- 1060P11.3
- ABAT (4-aminobutyrate aminotransferase)
- ARID4B (AT-rich interaction domain 4B)
- ASS1 (argininosuccinate synthase 1)
- ATF5 (activating transcription factor 5)
- BTG2 (BTG anti-proliferation factor 2)
- CCL18 (C-C motif chemokine ligand 18)
- CCNG2 (cyclin G2)
- CDKN1A (cyclin dependent kinase inhibitor 1A)
- CDKN1B (cyclin dependent kinase inhibitor 1B)
- CHI3L1 (chitinase 3 like 1)
- CKM (creatine kinase, M-type)
- CLU (clusterin)
- COL5A1 (collagen type V alpha 1 chain)
- CTSZ (cathepsin Z)
- DCN (decorin)
- DDAH1 (dimethylarginine dimethylaminohydrolase 1)
- DSE (dermatan sulfate epimerase)
- GADD45B (growth arrest and DNA damage inducible beta)
- GDF15 (growth differentiation factor 15)
- KCTD12 (potassium channel tetramerization domain containing 12)
- KDM5A (lysine demethylase 5A)
- LCN2 (lipocalin 2)
- MAOB (monoamine oxidase B)
- MAPT (microtubule associated protein tau)
- MMP12 (matrix metallopeptidase 12)
- MT1E (metallothionein 1E)
- NAT1 (N-acetyltransferase 1)
- NCF2 (neutrophil cytosolic factor 2)
- NFIB (nuclear factor I B)
- PDGFA (platelet derived growth factor subunit A)
- PMAIP1 (phorbol-12-myristate-13-acetate-induced protein 1)
- PSD3 (pleckstrin and Sec7 domain containing 3)
- PTGDS (prostaglandin D2 synthase)
- PTPRE (protein tyrosine phosphatase receptor type E)
- S100A8 (S100 calcium binding protein A8)
- S100A9 (S100 calcium binding protein A9)
- SC5D (sterol-C5-desaturase)
- SESN1 (sestrin 1)
- SLC46A3 (solute carrier family 46 member 3)
- SULF1 (sulfatase 1)
- TKTL1 (transketolase like 1)
- TNS1 (tensin 1)
- TP53 (tumor protein p53)
- VCAN (versican)
- ZBTB18 (zinc finger and BTB domain containing 18)
- ZNF423 (zinc finger protein 423)

Decreased expression (55):
AARS1, ADD3, AKR1C3, APBB2, APOBEC3B, BEX1, CCND1, CCNF, CDCA4, CPB1, CXCL14, CXCL8, CYP4B1, DDX3Y, FOSL1, FOXD1, FXYD3, GPNMB, HLA-DRA, HOXB2, HPGD, HSPA8, ID1, IGF2BP3, IGFBP3,
IGKC, ITGA6, KDM5D, KIF20A, LAPTM4B, LOC100505650, MAP7, MOK, MRPL12, MUC7, NETO2, NR2F2, NRN1, PAM, PARP2, PCSK1, PIR, PTX3, RNF128, RPS4Y1, S100P, SCD, SERPINB2, SRI, SYBU,
TBX3, TM4SF1, TMEM45A, TNFRSF21, TNS3
